CPC014 VCAP 24H-BRD-K99616396-10.0
Homo sapiens, Enrichr library LINCS L1000 Chem Pert

Set type: genes differentially expressed after treatment with a drug or compound
Resource: https://clue.io/

Up-regulated or higher (90):
ACAA2, ACKR4, ADAMTS8, ADCK2, ADCYAP1, ADD3, AHCYL2, AIF1, AKIRIN2-AS1, AKT1, ALPG, ANXA2P1, ANXA2P2, APIP, APLNR, APMAP, APOE, ARHGEF18, ASCC3, ASPN, ATAD2, BABAM2, CALY, CAPN10, CCDC144A,
CCNA2, CCPG1, CD8B, CDKN2D, CEP85, CFH, CFLAR, CLASP2, CLEC4A, CLIC4, CREB1, CUL5, DACT1, DHRS12, DIO3, DPYSL4, DYNC1LI2, ELAVL1, ELP4, FAM120A, FMO5, FRS2, GAR1, GCAT, GGCX,
GNRHR, GPER1, GYG2, HAVCR1, HLA-DRA, IGHM, IL1R2, IQGAP1, KRT84, LINC03124, MAP2K2, MAP4K5, MEIS3P1, MTMR7, NARS1, NCR3, NPM1, NPRL3, NRSN2, NRTN, PID1, PIGF, PKP3, PLS1, PNOC,
PPP1R9A, PPP2R5B, PRKCI, RAB14, SKIC2, STK10, TMEM230, TNFRSF11B, TNPO2, TPI1, WASHC3, WASHC4, WWC2, XK, YME1L1

Down-regulated or lower (53):
AARS1, ADGRE3, ANKHD1, ARL1, ARPC5, ASGR1, ATP2C1, ATP6V1D, BCL6, BSPRY, BZW1, C19orf53, C1QL1, CABIN1, CASP3, CDK1, CDS1, CHD9, CNOT4, COA3, CR2, CTTN, CYP1A1, DMAC2L, EED,
EFCAB14, EIF1, FCMR, FTCD, GAP43, GAS7, GPX7, GUCY1A2, GZMA, H2AC6, HGF, IARS2, ICA1, LDAH, PKLR, PSMG1, RAI14, RBM15B, RFX5, SHB, SMNDC1, SOX11, ST3GAL5, TENT4A, TGFBR2,
TUBB6, UBE3B, URI1
